# NDUFS5

Organism: Homo sapiens
Source: Harmonizome dataset LINCS L1000 CMAP CRISPR Knockout Consensus Signatures
Set type: gene perturbation
Association: gene-gene associations by differential expression of gene A following perturbation of gene B
Measurement: gene expression by L1000 assay

NADH dehydrogenase (ubiquinone) Fe-S protein 5, 15kDa (NADH-coenzyme Q reductase). This gene is a member of the NADH dehydrogenase (ubiquinone) iron-sulfur protein family. The encoded protein is a subunit of the NADH:ubiquinone oxidoreductase (complex I), the first enzyme complex in the electron transport chain located in the inner mitochondrial membrane. Alternative splicing results in multiple transcript variants and pseudogenes have been identified on chromosomes 1, 4 and 17. [provided by RefSeq, May 2010] (NCBI Entrez Gene Database, 4725)

Increased expression (250):
CHP1, CA2, XPO7, DAPK1, CASP10, BLTP2, STOM, CXCL9, CXCL10, KRT19, EIF5A, EIF2S3, H1-0, GRB7, NFKBIE, NLRP2, SIRT3, YBX3, NUDT4, NEAT1, MUC16, TPBG, ELF3, LAPTM4B, PGD,
GABRP, SERPINA1, CRISP3, SFTPB, GLUL, FOXC1, GBP2, DNAJA3, RGCC, TNNT1, SLC34A2, CAV1, CCP110, BGN, DDR2, PCTP, AQP3, TNFSF10, FZD5, SET, MMP7, IRF1, PLK1, TFAP2C, RAPGEF2,
SLC6A14, U2AF1, TACSTD2, PDAP1, SFTPC, SIK1, TAL1, EEF1A2, CCK, IFRD2, GDE1, H2AZ2, SFTPA2, RAD23B, CX3CL1, CSRP3, MYOF, BEX3, FGFR3, FBXW7, EIF3D, CYP1A1, LY6E, STK24, MYBPC1,
NPTXR, TRAM1, CD14, CES1, MSMB, HUWE1, PTPN3, CP, TNFAIP2, DRAM1, NUTF2, HNRNPH1, AHNAK, TBCD, OGT, GRAMD1C, BAMBI, MUC5B, CRIP2, SMARCD3, CLEC11A, CYP4B1, HIPK1, DEPP1, RPIA,
CAV2, SLC1A5, FUS, MYH10, IVNS1ABP, TAP1, RAB40B, DNAJA1, CITED2, PFKFB3, RCN2, RIDA, UBE2G2, DUSP5, STARD13, KDM7A, WARS1, SPAG5, FAM222B, DMXL2, STAT1, MTUS1, ITGA6, CHST2, MYRF,
TMEM100, SULT1A1, ASRGL1, RBMS1, RUNX1, SPINT1, IRS2, KLK10, TARP, BCL2L1, DMD, NBPF10, PNN, RIPK4, XRCC6, MNAT1, AP1S1, LCP1, ABCF1, ALDH5A1, KLF5, SCNN1A, ACVR1B, MMP9, VPS28,
HNRNPM, TFPI, ENC1, ESRP1, CHRDL1, TFRC, EZR, INAVA, PPL, CTDSPL, STOML2, CLDN7, ATF4, ACTA2, GPHN, MCM4, RDX, PKD1P1, TRIP6, TOP1, PCDH9, TSPAN8, PWWP3A, RXRA, EXOC5,
CANX, RNF130, CARMIL1, MZB1, RAB13, KLK11, PRPF4, MCM3AP, SRSF4, GCLC, WWC1, TGFB1, SCO2, SEC14L1, BCL3, FOSB, SCGB1A1, CCN2, PHC1, MAX, RAB25, BPGM, TMPRSS4, JOSD1, NCAPG2,
GTF2H4, PRPSAP1, ABCF2, BAD, HNRNPL, NPM3, CRK, TBC1D9B, ZC3H13, ADGRG2, CCNL2, SLC35E2B, PTGES3, TMC5, SCN3A, MUC4, SOX4, ZNF106, NPIPA1, CCL8, TPM2, COL1A2, SLC22A4, LMNB1, AZIN1,
ZBED2, FCGR2A, EIF4B, GANAB, NUDC, ATF3, VPS51, VWF, ERG, VTI1B, ERLIN1, WWC2, LTBP2, GUCY2C, ST6GALNAC2, LGALS3, TUBGCP3, COPS7A, PIM1, KLHDC3, MKRN1, SCD, ARIH1, ITGB3, NARF

Decreased expression (249):
TXNDC9, DIPK1A, SRPX, CXCL14, SPOCK1, GRIA2, ADI1, SCG5, PLOD2, AGT, IFI27, S100A7, MFAP5, SERPINE2, ZNF91, SLC38A1, PRKACB, GATM, LY86, TCL1A, CD320, MAP7, PEG10, KIF1A, PCP4,
TGFBI, KANK1, HMGCS1, ATP8A1, KRT20, VPREB3, DEGS1, PMEL, WIPF1, IFIT1, AZGP1, FIS1, PLXNC1, KCNE4, SRGN, E2F2, TTC39A, GNG11, QDPR, PAX5, TM4SF1, PFDN4, GCA, HSPA2, QPCT,
CPB1, ABCB1, TKTL1, PDGFRL, CYFIP2, MS4A1, GLIPR1, BEX1, SCGB2A2, PLEKHB1, SEMA5A, EPB41L3, CXCL5, IGFBP6, LRP2, ZIC1, ACAT1, PDCD10, STK10, COL4A5, ACAA2, VPS35, LXN, FSTL1, GTF2H5,
PTER, SEMA3C, CD22, TIMM8B, LGALS4, MATN2, CREM, STK26, PI3, FBN2, TCF4, CITED1, LGALS3BP, COX7A2, FAM162A, ARMCX2, DERA, TPSAB1, CD52, TYRP1, COX17, UCHL1, PDZRN3, SCGB1D2, LPXN,
LSP1, FCMR, NSG1, S100A2, KCNJ16, UGT2B17, FBLN5, LGR5, FABP1, TOX3, GPR137B, PLAT, XIC, WASHC3, ISG20, SLAMF1, IRAG2, CCN3, COMMD8, MCUB, FKBP11, TG, RAB38, MS4A6A, CEMIP,
SUPV3L1, FCGBP, NDUFB1, TMEM255A, DNAJC12, NSL1, CD79B, PHYH, GNAS, LPAR1, WASHC4, FAM114A1, MGAT2, ANK2, ALCAM, QSOX1, EFNB2, OAS1, LRRC8D, GGH, DNAJB9, SF3B5, ZCCHC24, IFT25, SERPINB2,
CXADR, DACH1, CEL, DCT, CLCA1, HLA-DRA, BAG2, POLG2, LIPG, AP1S2, PIN1, GPR18, TGFBR3, GNG12, CCDC90B, GOLGA8H, SLC46A3, SPINK1, NOX4, GSTT1, DCHS1, CHGB, SOX11, DCLK1, GSAP,
RPS27L, COX7B, BET1, INSM1, NEFH, TICAM1, STX8, OSBPL8, ECI2, FZD2, ATP2B1, PCK1, CEP170, PLAAT1, HLA-DPA1, GPM6B, MMP3, CAVIN3, CST7, HOPX, CX3CR1, CTSK, UVRAG, PIK3CD, ATP6V0E2,
SMARCA1, FUT8, PDGFD, LYRM1, TFF3, FABP4, PDCD4, ALDH1A2, HTATIP2, EVI2A, NID2, CD164, TMEM158, BBOX1, ATP10D, LRRC15, LTB, HMGCS2, SESN1, LYRM4, ACKR1, TUBB2B, LY6G6D, PLAGL1, NCAM1,
ATP5F1E, TIMP3, ARMCX6, TIMP4, TMEM126B, RNF128, PIGB, SPINK4, MAD1L1, COL9A2, SEC23B, RPA3, LEF1, CEP57, AGA, TYR, STMN2, HEBP2, TRAF5, KRT6A, RAB32, LRRN3, LOC283683, APMAP

Link: https://ncbi.nlm.nih.gov/gene/4725
